Gene list: fludrocortisone-4342
Species: Homo sapiens
Database: Enrichr library Old CMAP
Set type: genes differentially expressed after treatment with a drug or compound
Resource: http://www.broadinstitute.org/cmap/

Up-regulated or higher (100):
- AMBP (alpha-1-microglobulin/bikunin precursor)
- ANGPTL4 (angiopoietin like 4)
- APPBP2 (amyloid beta precursor protein binding protein 2)
- ARTN (artemin)
- ATP10A (ATPase phospholipid transporting 10A (putative))
- BAZ2A (bromodomain adjacent to zinc finger domain 2A)
- CCR1 (C-C motif chemokine receptor 1)
- CD82 (CD82 molecule)
- CDK13 (cyclin dependent kinase 13)
- CDKN1C (cyclin dependent kinase inhibitor 1C)
- CLCA2 (chloride channel accessory 2)
- CLEC4E (C-type lectin domain family 4 member E)
- CLEC4M (C-type lectin domain family 4 member M)
- CLTCL1 (clathrin heavy chain like 1)
- CNGB3 (cyclic nucleotide gated channel subunit beta 3)
- CP (ceruloplasmin)
- CXXC4 (CXXC finger protein 4)
- CYP4F12 (cytochrome P450 family 4 subfamily F member 12)
- DKFZP434C153
- DNAH3 (dynein axonemal heavy chain 3)
- DNAJC6 (DnaJ heat shock protein family (Hsp40) member C6)
- DTNA (dystrobrevin alpha)
- EFNB2 (ephrin B2)
- EIF1 (eukaryotic translation initiation factor 1)
- ELN (elastin)
- ERAP1 (endoplasmic reticulum aminopeptidase 1)
- EZR (ezrin)
- FMO2 (flavin containing dimethylaniline monoxygenase 2)
- FRMD4A (FERM domain containing 4A)
- GIMAP5 (GTPase, IMAP family member 5)
- GMPR (guanosine monophosphate reductase)
- GOLGA8A (golgin A8 family member A)
- GTPBP3 (GTP binding protein 3, mitochondrial)
- H1-3 (H1.3 linker histone, cluster member)
- H1-4 (H1.4 linker histone, cluster member)
- HRH4 (histamine receptor H4)
- IL1RN (interleukin 1 receptor antagonist)
- IL6R (interleukin 6 receptor)
- IQSEC2 (IQ motif and Sec7 domain ArfGEF 2)
- IRF4 (interferon regulatory factor 4)
- ITGB1 (integrin subunit beta 1)
- KCTD14 (potassium channel tetramerization domain containing 14)
- KLK12 (kallikrein related peptidase 12)
- KLRF1 (killer cell lectin like receptor F1)
- LCK (LCK proto-oncogene, Src family tyrosine kinase)
- LLPH (LLP homolog, long-term synaptic facilitation factor)
- LOC100287076
- LOC647070
- MAGIX (MAGI family member, X-linked)
- MCM3AP (minichromosome maintenance complex component 3 associated protein)
- MED18 (mediator complex subunit 18)
- MT1H (metallothionein 1H)
- MT1HL1 (metallothionein 1H like 1)
- MT1M (metallothionein 1M)
- NACA4P (NACA family member 4, pseudogene)
- NDUFA2 (NADH:ubiquinone oxidoreductase subunit A2)
- NNMT (nicotinamide N-methyltransferase)
- NPPB (natriuretic peptide B)
- NT5M (5',3'-nucleotidase, mitochondrial)
- NUDT18 (nudix hydrolase 18)
- NUP54 (nucleoporin 54)
- PASK (PAS domain containing serine/threonine kinase)
- PCDHGA8 (protocadherin gamma subfamily A, 8)
- PDGFA (platelet derived growth factor subunit A)
- PER1 (period circadian regulator 1)
- PGK1 (phosphoglycerate kinase 1)
- PHF3 (PHD finger protein 3)
- PLD3 (phospholipase D family member 3)
- PLXND1 (plexin D1)
- POU5F1B (POU class 5 homeobox 1B)
- PTPRR (protein tyrosine phosphatase receptor type R)
- RABGAP1L (RAB GTPase activating protein 1 like)
- RARB (retinoic acid receptor beta)
- RASAL2 (RAS protein activator like 2)
- RECK (reversion inducing cysteine rich protein with kazal motifs)
- RGS10 (regulator of G protein signaling 10)
- RPL10L (ribosomal protein L10 like)
- RPLP2 (ribosomal protein lateral stalk subunit P2)
- RRAGD (Ras related GTP binding D)
- SCNN1A (sodium channel epithelial 1 subunit alpha)
- SFTPB (surfactant protein B)
- SHMT1 (serine hydroxymethyltransferase 1)
- SLC16A3 (solute carrier family 16 member 3)
- SLC66A3 (solute carrier family 66 member 3)
- SLC9A2 (solute carrier family 9 member A2)
- SNTG1 (syntrophin gamma 1)
- STAB1 (stabilin 1)
- STEAP4 (STEAP4 metalloreductase)
- TBC1D30 (TBC1 domain family member 30)
- TCP11L1 (t-complex 11 like 1)
- TESPA1 (thymocyte expressed, positive selection associated 1)
- TEX41 (testis expressed 41)
- TM6SF1 (transmembrane 6 superfamily member 1)
- TRAIP (TRAF interacting protein)
- TSPAN2 (tetraspanin 2)
- UBQLN4 (ubiquilin 4)
- USP22 (ubiquitin specific peptidase 22)
- ZFHX2 (zinc finger homeobox 2)
- ZNF235 (zinc finger protein 235)
- ZNF573 (zinc finger protein 573)

Down-regulated or lower (100):
- GNA13 (G protein subunit alpha 13)
- IKZF5 (IKAROS family zinc finger 5)
- NCS1 (neuronal calcium sensor 1)
- IL7 (interleukin 7)
- CLBA1 (clathrin binding box of aftiphilin containing 1)
- LYPD1 (LY6/PLAUR domain containing 1)
- KCNJ12 (potassium inwardly rectifying channel subfamily J member 12)
- CISH (cytokine inducible SH2 containing protein)
- COMMD10 (COMM domain containing 10)
- CPLANE1 (ciliogenesis and planar polarity effector complex subunit 1)
- LMNB1 (lamin B1)
- GABRA2 (gamma-aminobutyric acid type A receptor subunit alpha2)
- SGPP1 (sphingosine-1-phosphate phosphatase 1)
- TLN1 (talin 1)
- NOCT (nocturnin)
- HSPA4L (heat shock protein family A (Hsp70) member 4 like)
- PSAT1 (phosphoserine aminotransferase 1)
- TMEM230 (transmembrane protein 230)
- ABHD17B (abhydrolase domain containing 17B, depalmitoylase)
- RNF146 (ring finger protein 146)
- P2RY6 (pyrimidinergic receptor P2Y6)
- SLC6A20 (solute carrier family 6 member 20)
- RAB3IL1 (RAB3A interacting protein like 1)
- ACTG2 (actin gamma 2, smooth muscle)
- IL1B (interleukin 1 beta)
- TTN (titin)
- GEM (GTP binding protein overexpressed in skeletal muscle)
- ZFHX3 (zinc finger homeobox 3)
- H4C4 (H4 clustered histone 4)
- CITED2 (Cbp/p300 interacting transactivator with ED-rich tail 2)
- GIT1 (GIT ArfGAP 1)
- TSC22D4 (TSC22 domain family member 4)
- RAI2 (retinoic acid induced 2)
- EPHA7 (EPH receptor A7)
- MYO1D (myosin ID)
- CXCL8 (C-X-C motif chemokine ligand 8)
- KDM5C (lysine demethylase 5C)
- RNF126P1 (ring finger protein 126 pseudogene 1)
- UNC119 (unc-119 lipid binding chaperone)
- EFNB1 (ephrin B1)
- ANXA10 (annexin A10)
- POM121L2 (POM121 transmembrane nucleoporin like 2)
- TWSG1 (twisted gastrulation BMP signaling modulator 1)
- NUS1P3 (NUS1 pseudogene 3)
- MDFI (MyoD family inhibitor)
- VCPIP1 (valosin containing protein interacting protein 1)
- ATF3 (activating transcription factor 3)
- LIG4 (DNA ligase 4)
- AAAS (aladin WD repeat nucleoporin)
- GTPBP2 (GTP binding protein 2)
- FZD8 (frizzled class receptor 8)
- XRCC3 (X-ray repair cross complementing 3)
- ARHGEF38 (Rho guanine nucleotide exchange factor 38)
- RAB11B (RAB11B, member RAS oncogene family)
- RNF39 (ring finger protein 39)
- TXLNG (taxilin gamma)
- PRSS53 (serine protease 53)
- IL1RAPL2 (interleukin 1 receptor accessory protein like 2)
- ZBTB22 (zinc finger and BTB domain containing 22)
- HOXC10 (homeobox C10)
- EXOC5 (exocyst complex component 5)
- MNX1 (motor neuron and pancreas homeobox 1)
- CPNE7 (copine 7)
- BRIP1 (BRCA1 interacting DNA helicase 1)
- MCTP1 (multiple C2 and transmembrane domain containing 1)
- BTBD2 (BTB domain containing 2)
- PDE5A (phosphodiesterase 5A)
- NPY1R (neuropeptide Y receptor Y1)
- EGF (epidermal growth factor)
- TBKBP1 (TBK1 binding protein 1)
- KDM7A (lysine demethylase 7A)
- ARSB (arylsulfatase B)
- CDADC1 (cytidine and dCMP deaminase domain containing 1)
- ARL14 (ARF like GTPase 14)
- FGL1 (fibrinogen like 1)
- B3GNT2 (UDP-GlcNAc:betaGal beta-1,3-N-acetylglucosaminyltransferase 2)
- LRRC61 (leucine rich repeat containing 61)
- R3HCC1L (R3H domain and coiled-coil containing 1 like)
- ADAMTS1 (ADAM metallopeptidase with thrombospondin type 1 motif 1)
- DEAF1 (DEAF1 transcription factor)
- MYO1F (myosin IF)
- ZNF480 (zinc finger protein 480)
- NOL12 (nucleolar protein 12)
- IFT54 (intraflagellar transport 54)
- ULBP2 (UL16 binding protein 2)
- GAREM1 (GRB2 associated regulator of MAPK1 subtype 1)
- SETD1A (SET domain containing 1A, histone lysine methyltransferase)
- BEX1 (brain expressed X-linked 1)
- PRICKLE3 (prickle planar cell polarity protein 3)
- PLXNB3 (plexin B3)
- CARF (calcium responsive transcription factor)
- CA9 (carbonic anhydrase 9)
- FZD3 (frizzled class receptor 3)
- CIAO3 (cytosolic iron-sulfur assembly component 3)
- SLC16A10 (solute carrier family 16 member 10)
- PAIP2B (poly(A) binding protein interacting protein 2B)
- GALNT12 (polypeptide N-acetylgalactosaminyltransferase 12)
- FZD10 (frizzled class receptor 10)
- SENP7 (SUMO specific peptidase 7)
- GDAP1 (ganglioside induced differentiation associated protein 1)
